MUC3A
Homo sapiens, Harmonizome dataset CM4AI KOLF21J CRISPRi Gene Perturbation Atlas

mucin 3A, cell surface associated. The mucin genes encode epithelial glycoproteins, some of which are secreted and some membrane bound. Each of the genes contains at least one large domain of tandemly repeated sequence that encodes the peptide sequence rich in serine and/or threonine residues, which carries most of the O-linked glycosylation (Gendler and Spicer, 1995 [PubMed 7778880]).[supplied by OMIM, Aug 2008] (NCBI Entrez Gene Database, 4584)

Set type: gene perturbation
Association: gene-gene perturbation associations by differential expression of gene A following perturbation of gene B
Measurement: gene expression by RNA-seq

Increased expression (252):
ZNF534, VAX2, TUBA4B, TLR5, COL19A1, GUCY2D, OCM, SLC4A9, TM4SF20, SLC39A4, RBM46, LOC107986837, CALCA, FES, ALDH3B1, GFAP, GNLY, PRSS38, PSPN, CHRNB3, FAM167A, SPMIP8, H4C13, CCL25, LINC02798,
PCDHGA11, DCST1, DERPC, LCT, LRRC55, CARD18, DUXB, CD19, SERPINA10, GJB3, UNC13C, CDKN2B, GJA10, CTRC, PRICKLE4, ROBO4, IYD, TNFSF14, PAX3, EPHX4, SLC28A3, CPB2, RLN3, TTLL2, FABP12,
MAGED4, CRYGN, CORO6, ASGR2, SH3RF2, FSCN3, NLRP10, OLIG1, ASB10, ADH1A, TNIP3, ARSF, RFPL2, BRINP2, ADGB, PTGFR, LVRN, CIMIP1, PRDM7, ASIC4, LGSN, GPR85, FBXO40, HAL, ARHGAP15,
BLNK, S100B, PRR4, SLC12A3, LMNTD2, SPRR2A, EPCIP, SYT15B, DEFB109B, H2BK1, TMEM238L, DNAAF6, TAFA3, MIX23, LRRC70, ELFN2, CXCL13, C1QTNF7, MYH15, AKAP3, ELAC1, TSSK6, GPR75, SIX1, HRH1,
COL7A1, HMGCLL1, ZNF285, INHBB, PDE6C, P2RY6, SLC22A11, SCRT2, CBLN3, LIX1, DSG1, ERVFRD-1, CLDN5, PTPRH, PCDHA3, LIPF, OR2A1, KLF15, SLC6A2, CCDC159, BTNL2, ANKRD63, CYSLTR1, NANOGNB, C2orf66,
GOLGA6B, OAZ3, SLC52A1, TBXA2R, C22orf42, THTPA, S100A14, HSD17B13, CTF1, CCL27, GAGE10, DNAJB13, SOWAHA, TCEA3, RGS13, LCNL1, LRTM2, NIPAL4, WNT7B, P2RY13, CCNI2, ITGAM, POU4F1, CITED1, GJB6,
FKBP1C, VMO1, GOLGA8H, OR52N4, MZB1, QRFP, DND1, FANCC, ANKS4B, EPGN, UTS2R, CHIT1, CALR3, FGR, ANKRD55, NTN5, IP6K3, CA5A, CRTAM, ASCL3, ABHD1, TBC1D28, ACKR1, GH2, RERGL,
APOL1, RHAG, CDC26, CD22, ASAH2, TEX38, ADRA1B, PPIP5K1, PADI3, ZC3H11B, ANGPTL3, SERPINC1, KRTAP13-4, ACSM4, PCDHGB2, MANF, TDO2, UPP2, EBF4, ERMN, FGF4, LALBA, FGF7, CALB2, SLC14A2,
INSL3, FSTL3, POU6F2, CD200, KIAA0586, HEPH, CTNNA3, PTTG1, CCDC121, TRIM73, RPUSD4, FOCAD, COPS7B, PSMA2, NAF1, PRKAR2A, TTYH3, POU6F1, KHDRBS2, GPR143, CDC6, NRAS, ABL2, CIAO2B, PKP4,
PPP1R3F, PHF8, CLN5, NTNG2, STRIT1, PFKL, ARMH4, RUMY4, ZNF658, PRTFDC1, CLGN, P4HA3, STMN2, TMEM269, NUP54, CCNB2, AGTRAP, RNF149, MRPS26, QTMAN, RAP1GDS1, H6PD, XAB2, SSB, KCNK1,
PALM2AKAP2, CSPG5

Decreased expression (116):
FNDC4, ANKFN1, KIRREL2, TFCP2L1, LRATD1, ZFP57, ADRA1D, SPATA32, SPDYE21, ART3, ARMC12, SLC44A4, PDE4C, TMCO6, C1orf167, LKAAEAR1, SCN3B, EPC1, MST1R, SHISA7, SLC5A11, ARSD, ZNF491, WTIP, CHADL,
ATG9B, PNMA6A, GRHL1, ERN2, CCDC62, EPHX1, TCL1B, MRM1, C1orf87, TAL2, FUNDC1, NAP1L5, LYG1, DCLK3, C11orf16, CLEC4C, MUC16, ANTXR2, NLRP7, DCP2, MARK1, CCDC191, INSYN2B, CXorf58, GDPGP1,
ADGRA2, MSLN, IGFBP3, JCAD, MINAR1, CLIC2, KRTAP5-11, RGS2, INPP4B, LYPLA1, DERL3, MTRF1L, LRRC8E, EXOC3L2, OXLD1, PNISR, PPP4R3B, CSKMT, PUS7, RIPK2, B2M, PRUNE1, RBM47, IFIH1, SMIM15,
ANGPT1, MAT1A, TTC9, SMC2, C4orf36, ABHD17A, COL4A2, SOCS3, KCNB2, IDH3A, SLC38A12, MANEA, PRXL2B, GFOD1, CCDC71, SIK1, SFXN5, MAGT1, SNORC, FN1, ZNF177, PGAP3, CLSTN2, STYK1, POLB,
PHF19, ZNG1E, MARCHF1, CMTM1, ITGA3, CPNE4, DPY19L2, TBXAS1, BCAT1, C1orf122, DNAAF5, PCSK6, SNRPE, PPP1R13L, SH3BP5, KCNAB2
